BRD-K10882151_BO2 (inhibits RAD51)_SKMEL28_6.0_h_40.0_um
Homo sapiens, Harmonizome dataset LINCS L1000 CMAP Signatures of Differentially Expressed Genes for Small Molecules

Set type: small molecule perturbation
Association: gene-small molecule associations by differential expression of gene following small molecule perturbation
Measurement: gene expression by L1000 assay

Increased expression (76):
GEM, GPX3, LAPTM4B, CLIC5, PDGFRA, TBC1D31, SLC26A3, ARHGEF3, CLDN3, SLC2A3, CDC42BPA, IFT57, LAMP3, RGS2, COL6A1, COL3A1, BMP4, RGCC, DENND1B, P2RY14, FSD1, BAG3, MS4A12, GNAS, XIST,
JAG1, PTP4A3, SDC4, FRZB, P3H2, ZG16, RGS5, 1060P11.3, VWF, TRIB3, IL13RA2, MEOX2, EGR1, ATP1B1, MSLN, CDKN1A, PTPRO, ITM2C, EDNRA, PLOD2, MT1F, COL6A2, EGFR, CA4, HSPA1A,
AQP3, ARG2, HSPA6, HBB, DNAJB1, PRKCI, COL5A2, EPAS1, HMOX1, HSPH1, TYRP1, NEFH, PPP1R3C, DDX42, TFPI2, SPARCL1, IL1R1, IL1R2, COL4A2, SMAD1, ALOX15B, COL4A1, CEACAM7, CPE, CSRP1,
HOPX

Decreased expression (68):
- PIK3R3 (phosphoinositide-3-kinase regulatory subunit 3)
- SLC39A6 (solute carrier family 39 member 6)
- FAM111A (FAM111 trypsin like peptidase A)
- BHLHE41 (basic helix-loop-helix family member e41)
- TCN1 (transcobalamin 1)
- C6orf62 (chromosome 6 open reading frame 62)
- BCL11A (BCL11 transcription factor A)
- LTF (lactotransferrin)
- SNX6 (sorting nexin 6)
- FOLR1 (folate receptor alpha)
- FZD7 (frizzled class receptor 7)
- DDX3Y (DEAD-box helicase 3 Y-linked)
- CD24 (CD24 molecule)
- HOOK2 (hook microtubule tethering protein 2)
- PXMP2 (peroxisomal membrane protein 2)
- RCAN1 (regulator of calcineurin 1)
- HOXC6 (homeobox C6)
- ERAP2 (endoplasmic reticulum aminopeptidase 2)
- MARCKSL1 (MARCKS like 1)
- PIP (prolactin induced protein)
- KDM5D (lysine demethylase 5D)
- S100A12 (S100 calcium binding protein A12)
- MMP12 (matrix metallopeptidase 12)
- UPK1B (uroplakin 1B)
- SATB1 (SATB homeobox 1)
- CCNA2 (cyclin A2)
- PLK1 (polo like kinase 1)
- MYO6 (myosin VI)
- SLC1A1 (solute carrier family 1 member 1)
- RARRES1 (retinoic acid receptor responder 1)
- PLCB3 (phospholipase C beta 3)
- ACSL1 (acyl-CoA synthetase long chain family member 1)
- MARCKS (myristoylated alanine rich protein kinase C substrate)
- AGTR1 (angiotensin II receptor type 1)
- CAPN3 (calpain 3)
- MMD (monocyte to macrophage differentiation associated)
- MRPS2 (mitochondrial ribosomal protein S2)
- KANK1 (KN motif and ankyrin repeat domains 1)
- SCGB2A2 (secretoglobin family 2A member 2)
- ADI1 (acireductone dioxygenase 1)
- DEFB1 (defensin beta 1)
- DUSP10 (dual specificity phosphatase 10)
- TFF1 (trefoil factor 1)
- ARL6IP5 (ARF like GTPase 6 interacting protein 5)
- IRAG2 (inositol 1,4,5-triphosphate receptor associated 2)
- TMEM47 (transmembrane protein 47)
- NCALD (neurocalcin delta)
- GATM (glycine amidinotransferase)
- TOX3 (TOX high mobility group box family member 3)
- ID2 (inhibitor of DNA binding 2)
- IKZF1 (IKAROS family zinc finger 1)
- MEGF9 (multiple EGF like domains 9)
- S100A2 (S100 calcium binding protein A2)
- CDC14B (cell division cycle 14B)
- PAN2 (poly(A) specific ribonuclease subunit PAN2)
- VAV3 (vav guanine nucleotide exchange factor 3)
- SLC27A2 (solute carrier family 27 member 2)
- CFLAR (CASP8 and FADD like apoptosis regulator)
- BCLAF1 (BCL2 associated transcription factor 1)
- LYST (lysosomal trafficking regulator)
- NFIB (nuclear factor I B)
- KIF20A (kinesin family member 20A)
- USP6NL (USP6 N-terminal like)
- TNFAIP2 (TNF alpha induced protein 2)
- TNC (tenascin C)
- DUSP6 (dual specificity phosphatase 6)
- CRISP3 (cysteine rich secretory protein 3)
- ZW10 (zw10 kinetochore protein)
